Gene list: ULK-101_HepG2/C3A
Species: Homo sapiens
Database: Harmonizome dataset Tahoe Therapeutics Tahoe 100M Perturbation Atlas
Description: ULK-101 perturbation in HepG2/C3A cell line (Tahoe Therapeutics)
Set type: drug perturbation
Association: gene-drug perturbation associations by differential expression of gene following drug perturbation
Measurement: gene expression by RNA-seq

Increased expression (100):
- SERPINA1 (serpin family A member 1)
- PLCB1 (phospholipase C beta 1)
- AKAP12 (A-kinase anchoring protein 12)
- HSP90AB1 (heat shock protein 90 alpha family class B member 1)
- CCL20 (C-C motif chemokine ligand 20)
- HSP90B1 (heat shock protein 90 beta family member 1)
- PABPC1 (poly(A) binding protein cytoplasmic 1)
- PAWR (pro-apoptotic WT1 regulator)
- GAPDH (glyceraldehyde-3-phosphate dehydrogenase)
- SVIL (supervillin)
- MT2A (metallothionein 2A)
- ERRFI1 (ERBB receptor feedback inhibitor 1)
- NPM1 (nucleophosmin 1)
- ENO1 (enolase 1)
- IGF2BP2 (insulin like growth factor 2 mRNA binding protein 2)
- HSPD1 (heat shock protein family D (Hsp60) member 1)
- ITGA2 (integrin subunit alpha 2)
- EEF2 (eukaryotic translation elongation factor 2)
- RPS6 (ribosomal protein S6)
- JMJD1C (jumonji domain containing 1C)
- TXNRD1 (thioredoxin reductase 1)
- NFAT5 (nuclear factor of activated T cells 5)
- VMP1 (vacuole membrane protein 1)
- DCBLD2 (discoidin, CUB and LCCL domain containing 2)
- GOLGA4 (golgin A4)
- ITGAV (integrin subunit alpha V)
- FOXP1 (forkhead box P1)
- BIRC6 (baculoviral IAP repeat containing 6)
- SMURF2 (SMAD specific E3 ubiquitin protein ligase 2)
- ARHGAP9 (Rho GTPase activating protein 9)
- TBC1D8 (TBC1 domain family member 8)
- EIF3A (eukaryotic translation initiation factor 3 subunit A)
- EPS8 (EGFR pathway substrate 8, signaling adaptor)
- FNDC3B (fibronectin type III domain containing 3B)
- ITCH (itchy E3 ubiquitin protein ligase)
- HIVEP2 (HIVEP zinc finger 2)
- HM13 (histocompatibility minor 13)
- TOP1 (DNA topoisomerase I)
- ZFAND3 (zinc finger AN1-type containing 3)
- RPLP0 (ribosomal protein lateral stalk subunit P0)
- PCBP2 (poly(rC) binding protein 2)
- RPS8 (ribosomal protein S8)
- ITGB1 (integrin subunit beta 1)
- SFTPA2 (surfactant protein A2)
- SLC38A2 (solute carrier family 38 member 2)
- AHSG (alpha 2-HS glycoprotein)
- MBNL2 (muscleblind like splicing regulator 2)
- RABGEF1 (RAB guanine nucleotide exchange factor 1)
- IGF2 (insulin like growth factor 2)
- RPLP1 (ribosomal protein lateral stalk subunit P1)
- MYO6 (myosin VI)
- CSGALNACT2 (chondroitin sulfate N-acetylgalactosaminyltransferase 2)
- AKAP13 (A-kinase anchoring protein 13)
- GFPT1 (glutamine--fructose-6-phosphate transaminase 1)
- HSPA5 (heat shock protein family A (Hsp70) member 5)
- USP47 (ubiquitin specific peptidase 47)
- ACSL3 (acyl-CoA synthetase long chain family member 3)
- PDIA6 (protein disulfide isomerase family A member 6)
- RPL23 (ribosomal protein L23)
- MRTFA (myocardin related transcription factor A)
- KTN1 (kinectin 1)
- SNX9 (sorting nexin 9)
- CRIM1 (cysteine rich transmembrane BMP regulator 1)
- ANKRD11 (ankyrin repeat domain 11)
- AFF1 (ALF transcription elongation factor 1)
- MKLN1 (muskelin 1)
- ACTR3 (actin related protein 3)
- BAIAP2L1 (BAR/IMD domain containing adaptor protein 2 like 1)
- RASA2 (RAS p21 protein activator 2)
- ATP1B1 (ATPase Na+/K+ transporting subunit beta 1)
- MATR3 (matrin 3)
- EEF1A1 (eukaryotic translation elongation factor 1 alpha 1)
- RPL7 (ribosomal protein L7)
- BCL2L1 (BCL2 like 1)
- DENND4A (DENN domain containing 4A)
- MAP4K3 (mitogen-activated protein kinase kinase kinase kinase 3)
- LIMS1 (LIM zinc finger domain containing 1)
- DIAPH1 (diaphanous related formin 1)
- RPS12 (ribosomal protein S12)
- CTNNA1 (catenin alpha 1)
- YME1L1 (YME1 like 1 ATPase)
- MDM2 (MDM2 proto-oncogene)
- RICTOR (RPTOR independent companion of MTOR complex 2)
- DNAJC3 (DnaJ heat shock protein family (Hsp40) member C3)
- AAK1 (AP2 associated kinase 1)
- TGFBR2 (transforming growth factor beta receptor 2)
- RPL5 (ribosomal protein L5)
- APLP2 (amyloid beta precursor like protein 2)
- KIF1B (kinesin family member 1B)
- HSPA9 (heat shock protein family A (Hsp70) member 9)
- RAB10 (RAB10, member RAS oncogene family)
- RBM25 (RNA binding motif protein 25)
- SEC31A (SEC31 homolog A, COPII component)
- HSP90AA1 (heat shock protein 90 alpha family class A member 1)
- ARIH1 (ariadne RBR E3 ubiquitin protein ligase 1)
- SSR1 (signal sequence receptor subunit 1)
- STAU1 (staufen double-stranded RNA binding protein 1)
- IPO7 (importin 7)
- PTK2 (protein tyrosine kinase 2)
- TPM4 (tropomyosin 4)

Decreased expression (100):
- LRMDA (leucine rich melanocyte differentiation associated)
- GPC6 (glypican 6)
- FN1 (fibronectin 1)
- NPAS2 (neuronal PAS domain protein 2)
- TIMP1 (TIMP metallopeptidase inhibitor 1)
- EHBP1 (EH domain binding protein 1)
- RNF213 (ring finger protein 213)
- CP (ceruloplasmin)
- RUNX1 (RUNX family transcription factor 1)
- MAML2 (mastermind like transcriptional coactivator 2)
- ATP10A (ATPase phospholipid transporting 10A (putative))
- PEG3 (paternally expressed 3)
- TMSB10 (thymosin beta 10)
- CHST15 (carbohydrate sulfotransferase 15)
- LMCD1 (LIM and cysteine rich domains 1)
- ZBTB20 (zinc finger and BTB domain containing 20)
- SAMD4A (sterile alpha motif domain containing 4A)
- PTPRK (protein tyrosine phosphatase receptor type K)
- H1-0 (H1.0 linker histone)
- SERPINA3 (serpin family A member 3)
- RIGI (RNA sensor RIG-I)
- SCD (stearoyl-CoA desaturase)
- GNAS (GNAS complex locus)
- PLXDC2 (plexin domain containing 2)
- RNASET2 (ribonuclease T2)
- TM4SF1 (transmembrane 4 L six family member 1)
- STAT1 (signal transducer and activator of transcription 1)
- A2M (alpha-2-macroglobulin)
- INTS6 (integrator complex subunit 6)
- PTCHD4 (patched domain containing 4)
- IFI6 (interferon alpha inducible protein 6)
- ITPR2 (inositol 1,4,5-trisphosphate receptor type 2)
- ENKUR (enkurin, TRPC channel interacting protein)
- LRRTM4 (leucine rich repeat transmembrane neuronal 4)
- GPC3 (glypican 3)
- KIZ (kizuna centrosomal protein)
- TNFSF14 (TNF superfamily member 14)
- STK39 (serine/threonine kinase 39)
- SOX5 (SRY-box transcription factor 5)
- SCN9A (sodium voltage-gated channel alpha subunit 9)
- NREP (neuronal regeneration related protein)
- HMGA2 (high mobility group AT-hook 2)
- MX2 (MX dynamin like GTPase 2)
- EGR1 (early growth response 1)
- TMEM123 (transmembrane protein 123)
- SLC16A3 (solute carrier family 16 member 3)
- IFITM1 (interferon induced transmembrane protein 1)
- SLC2A14 (solute carrier family 2 member 14)
- ZHX2 (zinc fingers and homeoboxes 2)
- PARP14 (poly(ADP-ribose) polymerase family member 14)
- TGFBI (transforming growth factor beta induced)
- HSPG2 (heparan sulfate proteoglycan 2)
- DOK6 (docking protein 6)
- ERGIC1 (endoplasmic reticulum-golgi intermediate compartment 1)
- TNS1 (tensin 1)
- DDX5 (DEAD-box helicase 5)
- CCDC146 (coiled-coil domain containing 146)
- BNIP3L (BCL2 interacting protein 3 like)
- DNAH17 (dynein axonemal heavy chain 17)
- IFITM2 (interferon induced transmembrane protein 2)
- RAD51B (RAD51 paralog B)
- LGR5 (leucine rich repeat containing G protein-coupled receptor 5)
- RNF220 (ring finger protein 220)
- PLA2G2A (phospholipase A2 group IIA)
- ROCK2 (Rho associated coiled-coil containing protein kinase 2)
- PDGFB (platelet derived growth factor subunit B)
- PTPRM (protein tyrosine phosphatase receptor type M)
- RPL28 (ribosomal protein L28)
- ACSL4 (acyl-CoA synthetase long chain family member 4)
- ARHGAP18 (Rho GTPase activating protein 18)
- KDM4B (lysine demethylase 4B)
- PTPRG (protein tyrosine phosphatase receptor type G)
- SP100 (SP100 nuclear body protein)
- DHRSX (dehydrogenase/reductase X-linked)
- SPSB1 (splA/ryanodine receptor domain and SOCS box containing 1)
- PSD3 (pleckstrin and Sec7 domain containing 3)
- PFN1 (profilin 1)
- MAGI2 (membrane associated guanylate kinase, WW and PDZ domain containing 2)
- DCDC2 (doublecortin domain containing 2)
- LCN2 (lipocalin 2)
- LAP3 (leucine aminopeptidase 3)
- SOX6 (SRY-box transcription factor 6)
- AMBP (alpha-1-microglobulin/bikunin precursor)
- TRMT11 (tRNA methyltransferase 11)
- CDK6 (cyclin dependent kinase 6)
- ZMIZ1 (zinc finger MIZ-type containing 1)
- COL27A1 (collagen type XXVII alpha 1 chain)
- CCNL2 (cyclin L2)
- RPS6KA2 (ribosomal protein S6 kinase A2)
- GRK5 (G protein-coupled receptor kinase 5)
- LMNA (lamin A/C)
- FRMD5 (FERM domain containing 5)
- GSN (gelsolin)
- OAS3 (2'-5'-oligoadenylate synthetase 3)
- RBBP6 (RB binding protein 6, ubiquitin ligase)
- ABCC2 (ATP binding cassette subfamily C member 2)
- TAFA5 (TAFA chemokine like family member 5)
- PRKAA2 (protein kinase AMP-activated catalytic subunit alpha 2)
- SNTB1 (syntrophin beta 1)
- EXOC6 (exocyst complex component 6)
